SETDB1 KD THP1 HUMAN GSE103409 SGRNA6DAY4 RNASEQ UP
Homo sapiens, ChEA3 benchmark signatures

Content: genes that go up after a single transcription factor is knocked out, knocked down or overexpressed (GEO study)

Genes (379):
ABCA2 ACIN1 ACTB ACTG1 ACTN1 ACTN4 ADRM1 AGPAT2 AHSA1 AP2A1 AP3D1 APEX1 ARF1 ARHGAP45 ARHGDIA ARL6IP4 ATP13A1 ATP5F1A ATP5F1B ATP5PF AUP1 BAG6 BAHCC1 BAZ1A BLTP2
BOP1 BST2 CA2 CALR CAPG CAPN15 CAPRIN1 CARD9 CCAR2 CCT3 CCT5 CCT6A CCT7 CD63 CDC20 CEBPA CENPF CFD CHAF1A CHD4 CITED4 CLEC11A CLSTN1 CMPK2 CNOT1
COLGALT1 COPE CORO1A CORO1B COX4I1 COXFA4 CPSF1 CTPS1 CTSZ CUL1 CYBA CYC1 DDX39A DDX3X DDX54 DDX56 DGKZ DHX30 DHX9 DNAJA1 DNM2 DNMT1 DPP7 DYNC1H1 EEF1A1
EEF1D EEF1G EEF2 EHMT2 EIF3B EIF3C EIF3D EIF3K EIF3L EIF4A1 EIF4B EIF4G1 EIF4G2 EIF6 ELANE EMC10 EMILIN2 ENG ENO1 EXO5 FAM78A FARSA FASTKD4 FAU FBL
FBXW5 FES FKBP8 FUS FUT4 GADD45GIP1 GAPDH GAS6 GCN1 GOLGA8N GPAA1 GPX1 GPX4 GRK2 GSDMD GSTP1 H2AX H3-3B HADHA HCFC1 HELZ2 HMGA1 HNRNPA0 HNRNPA1 HNRNPAB
HNRNPL HNRNPM HSP90AA1 HSP90AB1 HSP90B1 HSPA8 HSPB1 HSPD1 HSPH1 HYOU1 IDH2 IFIT3 IGF2R IL6R ILF3 IMPDH2 INTS1 IRF8 IRX3 ISG15 ITGA5 JSRP1 KCNAB2 KDM4A KEAP1
KIAA0930 KIF22 KIFC1 LAPTM5 LGALS9 LMNA LMNB2 LZTS2 MAZ MCM3 MCM4 MCM5 MCM7 MDH2 MEF2D MOGAT1 MRC2 MS4A6A MT-CO1 MT-CO2 MT-CO3 MVP MX1 MYH9 MYL9
MYO1F MZT2B NAPRT NASP NCKAP1L NCLN NCOR2 NDUFA13 NDUFB9 NECTIN2 NFYC NME2 NOL6 NOMO1 NOP53 NPPC NUCLEOLIN NUDC NUP210 OAS3 P2RY8 P3H1 PABPC4 PARP1 PARP10
PFN1 PHF10 PIEZO1 PIK3CD PLK1 PLOD3 PLPPR3 PLXNB2 PML PNPLA2 POLD1 POLD2 POLG POLR2A PPIE PPP6R1 PRKCD PRKDC PRMT1 PRPF19 PRPF6 PRPF8 PRRC2A PRTN3 PSMB10
PSMB8 PSMD2 PSMD3 PSMD4 PTBP1 PTK2B PTPN7 PUF60 PYCARD QSOX1 RABL6 RACK1 RALY RANGAP1 RASGRP2 RBM39 RCC2 RECQL4 REXO1L1P RNF213 RNF26 RNF40 RNPS1 RPL10A RPL13A
RPL14 RPL17 RPL18 RPL18A RPL19 RPL23 RPL23A RPL23AP42 RPL27 RPL28 RPL29 RPL3 RPL31 RPL35 RPL37 RPL37A RPL4 RPL41 RPL5 RPL6 RPL7 RPL7A RPL8 RPLP0 RPLP1
RPLP2 RPS10 RPS11 RPS13 RPS14 RPS15 RPS15A RPS16 RPS17 RPS18 RPS19 RPS2 RPS20 RPS21 RPS23 RPS27 RPS27A RPS28 RPS2P5 RPS3 RPS4X RPS5 RPS8 RPS9 RPSA
RUVBL2 S100A9 SAFB SART1 SCRIB SDF2L1 SDF4 SERBP1 SERF2 SERPINH1 SF3A2 SF3B2 SF3B4 SIPA1 SLC16A3 SLC25A21 SLC25A6 SLC38A10 SLC39A7 SLX1B SMARCA4 SMN1 SND1 SNRNP200 SNRNP70
SON SP110 SP9 SPI1 SRRM2 SRRT SRSF1 SRSF7 ST14 STIP1 STUB1 STXBP2 SUN2 SUPT5H SURF4 SYMPK SYNCRIP SZT2 TACC3 TAF7 TCP1 TECR TLN1 TMA7 TMED9
TNRC18 TOMM40 TONSL TPR TRIM28 TRIP12 TTC7A TUBA1C TUBB4B TUBB6 TUFM U2AF1 U2AF2 UBA52 UBA7 UBB UBE2L6 UBR4 UHRF1 UNC93B1 UQCRC1 VARS1 VCP WDR1 XPO6
YWHAG ZFP69 ZNF117 ZYX
